Organism: Homo sapiens
Source: Harmonizome dataset Tahoe Therapeutics Tahoe 100M Perturbation Atlas
Set type: drug perturbation
Association: gene-drug perturbation associations by differential expression of gene following drug perturbation
Measurement: gene expression by RNA-seq

Increased expression (100):
- AKAP12 (A-kinase anchoring protein 12)
- HNRNPA2B1 (heterogeneous nuclear ribonucleoprotein A2/B1)
- DCBLD2 (discoidin, CUB and LCCL domain containing 2)
- KCNMA1 (potassium calcium-activated channel subfamily M alpha 1)
- MT2A (metallothionein 2A)
- PLAT (plasminogen activator, tissue type)
- HSP90AB1 (heat shock protein 90 alpha family class B member 1)
- CENPF (centromere protein F)
- ASPH (aspartate beta-hydroxylase)
- CD44 (CD44 molecule (IN blood group))
- MYH9 (myosin heavy chain 9)
- PALM2AKAP2 (PALM2 and AKAP2 fusion)
- MDM2 (MDM2 proto-oncogene)
- SPTBN1 (spectrin beta, non-erythrocytic 1)
- PRRC2C (proline rich coiled-coil 2C)
- LMNA (lamin A/C)
- TPM3 (tropomyosin 3)
- HDAC9 (histone deacetylase 9)
- ITGA2 (integrin subunit alpha 2)
- NUCKS1 (nuclear casein kinase and cyclin dependent kinase substrate 1)
- DST (dystonin)
- NFE2L1 (NFE2 like bZIP transcription factor 1)
- GOLGB1 (golgin B1)
- MKI67 (marker of proliferation Ki-67)
- IGFN1 (immunoglobulin like and fibronectin type III domain containing 1)
- RPS3 (ribosomal protein S3)
- PTMA (prothymosin alpha)
- FLNA (filamin A)
- HSP90AA1 (heat shock protein 90 alpha family class A member 1)
- RHOBTB3 (Rho related BTB domain containing 3)
- AHNAK (AHNAK nucleoprotein)
- HIVEP2 (HIVEP zinc finger 2)
- NAV2 (neuron navigator 2)
- SMC4 (structural maintenance of chromosomes 4)
- TPR (translocated promoter region, nuclear basket protein)
- CALR (calreticulin)
- GOLGA4 (golgin A4)
- ANKRD11 (ankyrin repeat domain 11)
- SEPTIN9 (septin 9)
- FBXL7 (F-box and leucine rich repeat protein 7)
- TOP2A (DNA topoisomerase II alpha)
- HSP90B1 (heat shock protein 90 beta family member 1)
- PODXL (podocalyxin like)
- RND3 (Rho family GTPase 3)
- AHNAK2 (AHNAK nucleoprotein 2)
- LRRFIP1 (LRR binding FLII interacting protein 1)
- PTPN14 (protein tyrosine phosphatase non-receptor type 14)
- FAM107B (family with sequence similarity 107 member B)
- ETS1 (ETS proto-oncogene 1, transcription factor)
- ARHGEF10 (Rho guanine nucleotide exchange factor 10)
- MSN (moesin)
- NPM1 (nucleophosmin 1)
- HSPA5 (heat shock protein family A (Hsp70) member 5)
- RPS2 (ribosomal protein S2)
- B2M (beta-2-microglobulin)
- DOCK5 (dedicator of cytokinesis 5)
- CAVIN1 (caveolae associated protein 1)
- TMED9 (transmembrane p24 trafficking protein 9)
- ABL2 (ABL proto-oncogene 2, non-receptor tyrosine kinase)
- RPL37A (ribosomal protein L37a)
- SPDL1 (spindle apparatus coiled-coil protein 1)
- RPS6 (ribosomal protein S6)
- HNRNPH1 (heterogeneous nuclear ribonucleoprotein H1)
- EZR (ezrin)
- RPL26 (ribosomal protein L26)
- MYL6 (myosin light chain 6)
- CALM2 (calmodulin 2)
- RPS8 (ribosomal protein S8)
- RRM2 (ribonucleotide reductase regulatory subunit M2)
- RASSF8 (Ras association domain family member 8)
- WWTR1 (WW domain containing transcription regulator 1)
- CDH13 (cadherin 13)
- EIF3A (eukaryotic translation initiation factor 3 subunit A)
- SET (SET nuclear proto-oncogene)
- PRPF40A (pre-mRNA processing factor 40A)
- HNRNPU (heterogeneous nuclear ribonucleoprotein U)
- BRD2 (bromodomain containing 2)
- TFPI (tissue factor pathway inhibitor)
- TLE4 (TLE family member 4, transcriptional corepressor)
- SPTAN1 (spectrin alpha, non-erythrocytic 1)
- SLC4A7 (solute carrier family 4 member 7)
- SRRM2 (serine/arginine repetitive matrix 2)
- ARL6IP1 (ARL6 interacting reticulophagy regulator 1)
- LAMC1 (laminin subunit gamma 1)
- EIF4G2 (eukaryotic translation initiation factor 4 gamma 2)
- DNAJC5 (DnaJ heat shock protein family (Hsp40) member C5)
- BHLHE40 (basic helix-loop-helix family member e40)
- SERPINE1 (serpin family E member 1)
- CALM1 (calmodulin 1)
- PRELID2 (PRELI domain containing 2)
- SFTPA2 (surfactant protein A2)
- BCL2L1 (BCL2 like 1)
- AKAP9 (A-kinase anchoring protein 9)
- CANX (calnexin)
- TAPBP (TAP binding protein)
- KIF5B (kinesin family member 5B)
- POTEF (POTE ankyrin domain family member F)
- RRBP1 (ribosome binding protein 1)
- PPFIBP1 (PPFIB scaffold protein 1)
- SEPTIN7 (septin 7)

Decreased expression (100):
IGFBP3 DLG1 SPARC LOX FBN1 GAPDH ABI3BP THBS2 COL8A1 ADAMTS6 SEMA5A SUCNR1 VIM ZC3HAV1 COL1A2 FN1 SOD2 RSAD2 MEIS2 TMSB10 LOXL2 MX2 DIRAS3 KCNQ5 S100A6
ABCA1 UBC ANXA2 ZBTB20 RIGI FTH1 VDAC1 PHLDA1 SLC38A1 IFIT3 COL5A2 FNDC3A P4HA1 ZFP36L1 SAMD9 AUTS2 SERPINE2 DKK1 TPM1 RPS6KC1 IFITM1 WARS1 ERO1A CCND1 ELL2
NAV1 TAGLN2 DPYSL3 RUNX1 HLA-E MSI2 DDX60 WTAP FRMD5 ZNF207 SP3 PKM HLA-C TNS3 GNAS SAMD9L MARCKS SORBS2 JAZF1 MRPS6 ITGA5 IER3 IFIH1 DCLK2 HSPB1
KLF7 NT5C2 BSG SBF2 TMOD1 NFKBIZ TNFRSF10B PXDN PDIA3 AFAP1 ARL15 P4HA2 IFIT2 UBE2O OASL ANKIB1 TUBB SPAG9 AKT3 UAP1 KRT81 TRIM56 HILPDA INSIG1 TEAD1

Gene list: Goserelin (acetate)_A-172
Goserelin (acetate) perturbation in A-172 cell line (Tahoe Therapeutics)
